# pentoxifylline-1444

Organism: Homo sapiens
Source: Harmonizome dataset CMAP Signatures of Differentially Expressed Genes for Small Molecules
Set type: small molecule perturbation
Association: gene-small molecule associations by differential expression of gene following small molecule perturbation
Measurement: gene expression by microarray

Increased expression (99):
KCNJ5 SPOCK2 MERTK ITGAM NAGLU NCDN FBXO31 CA14 RUNX1T1 HDAC5 MYOC MAP4 ERCC4 ARMC7 CDC25A CDKN1A NMD3 APBA2 ISCA1 ZNF518A H4C11 DDX3X ZNF473 MECP2 MED16
SPTB LMCD1 GRM2 TUBB3 MST1 FCGR2C SLC7A9 PLEK2 MED28 ABCG4 PRKAR1A VDR ADM2 TIMM10B MET CD320 SLC4A2 SLC15A2 LILRB2 PPP2R2B EEIG1 UBE2NL E2F4 FGGY KLF6
VWA8 IGF2BP3 DHX57 PRKAA1 LLGL1 ACTC1 KBTBD4 CEP152 SLC6A12 RYK MINK1 MMP19 AMFR SPRY1 CRYBB2P1 GFPT1 CEACAM7 PNPLA6 FUT6 CAPN3 API5 ABCC6 HFE CR1 URI1
ATP6V1C1 LIMD2 FST DMC1 IRF2BP1 MPPE1 SIRT6 TRMT61A RAB11B CXCL9 LPAR1 STAP2 NOTCH2 OCRL METTL13 DIO2 SLC6A3 NIPSNAP3B LGALS4 GYG2 NF1 RPL13P5 PARG ZNF236

Decreased expression (100):
POLI, TAF15, SLC35H1, GSTCD, LIN37, HYAL2, FBXW12, MAP1S, ZNF606, ZNF302, F13A1, FUBP3, STN1, MED4, GTF2F2, DNAJB14, XBP1, RBM47, KIFC1, THAP1, NUP58, BCL7C, SH2B2, ERI3, CPOX,
RPRD2, DPYD, OR7E156P, KIF3B, CCDC51, GTF3C5, B4GALT2, ACYP2, MPHOSPH8, ZNF140, RHOF, NXPH3, TMEM186, UNC93B1, PRRG4, BCL2L2, EDAR, DENND4A, TSLIG2, LSP1, KCTD3, CSGALNACT2, RSF1, XAF1, ATP8B1,
TRAC, NABP2, CLTCL1, ZMYM3, FBXO5, PITPNM1, IL2RG, CDC37, KLF13, YJU2B, KIFAP3, RAD9A, RABL3, POTEKP, POLD1, CENPT, TMEM177, ASB8, RWDD3, TMEM14A, BTK, RNF170, AACS, TMBIM4, ADAM9,
RP2, MAGOHB, GDE1, ACVR2B, SPX, NIP7, MSN, RBL1, SKI, DAAM1, SH3GL1, GTF2H3, VAMP7, TRPC4AP, LOC100272216, ANKRD36B, RAB4B, PRMT3, SFMBT1, IGKV1D-13, FES, ZEB2, TRIM8, CHST2, FTH1P5
